Organism: Mus musculus
Source: Enrichr library RNAseq Automatic GEO Signatures Mouse
Set type: genes differentially expressed between conditions of a GEO RNA-seq study

Up-regulated or higher (250):
Iigp1, Arid5a, Msi2, H2-T22, Gbp9, Il1rn, Lcp2, Atp1b3, Slc7a2, Cd274, Fcgr3, Dtx3l, Arhgef3, Slc43a3, Ccdc71l, Il2rg, Cish, Kif5c, Acvrl1, Zfp36, Trim21, Ube2l6, Fcgr4, Ccl22, Il15ra,
Actb, Lbh, Cd83, Gm12250, Ifi205, Macroh2a1, Rmdn3, Fgl2, Sp110, Psmb9, Gbp6, Acod1, Malt1, Plxdc2, Trafd1, Cycs, Gvin1, Gnb4, C1ra, Socs3, Nos2, Zyx, Klrk1, Olfm1, Ccnd1,
Irf1, 1110038F14Rik, Pfkp, Serpina3g, Ifi211, Lacc1, Irgm1, Hk3, Cd74, Tapbp, Flnb, C1qc, Clic4, Parp14, Nampt, Gbp8, Gda, Slamf8, Vdr, Tmem106a, Rhoh, Trim30c, Tmem67, Il18rap, Etv6,
H2-Ab1, Casp4, Abcg3, Selp, Upp1, Mlkl, Gbp3, Apol7c, Tbkbp1, Iigp1c, Herc6, Parp3, Tmem229b, Tgtp2, Ly6a, Gm5431, Cdc42ep2, Ifi203, Higd1a, Themis2, Csrp1, Oas3, H2-DMa, Flt1, Stat3,
1600014C10Rik, Pros1, Icam1, Wars1, Il12rb2, Trex1, Ifit2, Sell, Il4ra, Rab19, Nxf1, Rnf213, Isg15, Nlrc5, Samhd1, Cxcl9, Stat1, Psip1, Sgcb, Nabp1, Gbp5, Ciita, Tmsb10, Tex14, Ubash3b,
Hk1, Cxcl10, Hspa2, Cd40, Nfkbia, Bst1, Lrrc8c, Stat2, Ptpn6, Ptgs2, Ctsc, Sdc4, Wdr62, Map4, Fcgr1, Ifi47, Rnase6, Slc30a4, Myo10, Il18bp, Gbp4, Prr15, Rbl1, Psmb8, Tapbpl,
Parp11, Clic5, Jdp2, Sh3bp4, Tap1, Igf2bp2, Sod2, Clec10a, Arf6, Pdgfc, Stx2, Tifab, Myd88, Rnf19b, H2-Aa, Sema4a, Ikzf2, Tnfrsf1a, Mt2, Igtp, Prr5l, Pml, Calhm6, Pacs2, Katna1,
St6galnac4, Tnfsf10, Apobec3, Tor3a, Abhd16a, Plaat3, Il12rb1, Tgtp1, Slco3a1, Mxd1, Psme2, Phf11d, Marcksl1, H2-T24, Irgm2, Nfil3, Nod1, Slc23a2, Psmb10, Slfn5, Eeig1, H2-T23, Crim1, Glipr2, Oxct1,
Cnn3, Trim30a, Pla2g4a, Cers6, Gsap, Pim1, Mgl2, Cst7, Gvin4, Gbp7, Naaa, C3, Cnp, Gvin3, Pnp, Gbp2, Fmnl2, Gm4841, Flot2, Rasgrp1, Ppt1, Arg1, Stx11, Batf2, Coxfa4l3,
H2-DMb1, Parp12, Gm42927, Fzd7, Gvin2, Mndal, Dbnl, Ifi204, Rrp12, Ralgds, Dram1, Cd69, Kynu, Hcar2, Arid5b, Slc12a7, Irf8, Phf11b, C1qb, Dhx58, Pmvk, Htt, Cemip2, Sting1, Zbp1

Down-regulated or lower (250):
2510009E07Rik, Abca1, Abca6, Abcb4, Abcc3, Abhd12, Acp3, Acsl3, Adcy7, Adgre4, Adgre5, Adgrl2, ADSS, Adss1, Agap1, Aldh6a1, Ank, Ankrd28, Ankrd33b, Antxr1, Anxa1, Apbb2, Aph1c, Apobec1, Arhgap18,
Arhgap19, Arhgap22, Arhgap24, Arrb2, Arrdc3, Atosa, Atp2b1, Atp6v0d2, Atp6v1a, Atp6v1c1, Atp8b4, Atxn3, B4galt6, Blnk, Blvra, C5ar1, Calcrl, Cat, Cav1, Cav2, Cblb, Ccl9, Cd14, Cd28, Cd300a,
Cd300lb, Cd300ld, Cd33, Cd93, Cdc25b, Cdk18, Cenpa, Cerk, Cgnl1, Cipc, Clec4d, Colec12, Cpeb1, Creg2, Csnk1e, Ctsk, Cxcr4, Deptor, Dhrs3, Dhx33, Dkk2, Dnase1l1, Dop1b, Dtx4, Enc1,
Engase, Esd, Fads1, Fam20c, Fbxo32, Fgd3, Flvcr1, Fnip2, Frmd6, Frrs1, Gab1, Gabarapl1, Gadd45a, Galc, Gas6, Gclc, Gclm, Gdf15, Gdpd1, Glipr1, Gpr137b, Gprc5b, Gramd1b, Gsta3, Gstm1,
Gsto1, Gsr, Hacd4, Haus8, Hmga2, Hpgds, Hs6st1, Hsph1, Htr2b, Idh1, Ifngr1, Ifrd1, Itga6, Itga8, Itgb3, Ivns1abp, Jmjd1c, Kcnj2, Kif3a, Klf9, Klhl21, Klhl24, Knop1, Lhfpl2, Lipa,
Lonrf3, Lpar6, Lrp12, Lrrc8d, Ly9, Mamdc2, Man2a2, Mcoln3, Mctp1, Mfap3l, Mfng, Mid1ip1, Mindy1, Mis18bp1, Mmp12, Mpzl1, Ms4a14, Ms4a4a, Ms4a7, Mxd4, Mylip, Naip2, Nav1, Nav2, Nhsl3,
Nptx1, Nt5dc2, Osgin1, Otulinl, Pacc1, Padi2, Pam, Pag1, Pcyt1a, Pde3b, Pdp1, Pik3cg, Plin2, Plxnc1, Prkar2b, Prkcb, Ptgfrn, Ptpn12, Pmp22, Rab7b, Ranbp10, Rasgrp3, Rassf3, Rassf8, Rcbtb2,
Reps2, Rgs2, Rilpl2, Rnf128, Rnf144b, Rnf149, Rnf150, RP23-457I3.2, S1pr1, Samd8, Sdc1, Sel1l3, Sephs2, Septin8, Serinc5, Sgk1, Sgsh, Sh3bgrl2, Shisa9, Sirpb1a, Sirpb1b, Sirpb1c, Slc12a6, Slc16a10, Slc26a11,
Slc29a1, Slc40a1, Slc46a3, Slc6a8, Slc9a7, Slc9a9, Slco2b1, Sort1, Specc1, Sqstm1, Srxn1, Ssh2, St18, St6gal1, Stab1, Stap1, Stk17b, Synj2, Tacc2, Tbc1d31, Tcp11l2, Tecpr1, Tfdp2, Tgfbi, Tgfbr1,
Tgif1, Thbs1, Tle1, Tlr13, Tlr2, Tlr7, Tmbim1, Tmem154, Tmem38b, Tnfrsf1b, Lcp1, Tpcn1, Tpm1, Trp53inp2, Txnrd1, Ugt1a7c, Vsir, Wwp1, Xpc, Xtbd1, Xylt1, Ypel2, Zdhhc14, Zfp52, Zfyve28

Gene list: Gondii Virulence Rop16 Bmmc Invitro Stim 24Hr GSE140772 3
Study: GSE140772
